Screen: Cell-essential genes in COLO 678
Species: Homo sapiens
Database: BioGRID ORCS
Description: Genes with a Scaled Bayesian Factor (BF) greater than 0 were identified as fitness genes (hits) for this cell line in this CRISPR screen. The modified BAGEL analysis computed gene-level BFs by the sgRNAs by averaging them instead of summing them. A 5% FDR threshold was used.
Cells: COLO 678 (Colonic Cancer Cell Line)
Setup: Timecourse, 14 Days
Phenotype: cell proliferation
Library: Human CRISPR Library v.1.1 (CRISPRn, knockout, Cas9)
Format: Pool, negative selection
Genes scored: 17995
Analysis: BAGEL
Hit criterion: Score.1 (Bayes Factor) > 0.0
Study: Behan FM (2019), PMID 30971826

Hits (401):
USP17L5, UBL5, THOC2, SNRPF, SNRPE, SF3B5, RPL31, RPL21, RGPD6, RAN, PSMA6, PPIAL4G, SNU13, ETFRF1, CDC27, HMGCS1, MDM2, XAB2, MAD2L1, RPL34, SNRPD3, TSG101, PSMA3, RPL37A, SF3B3,
RBX1, SMU1, RPL15, DONSON, CCT6A, POLR2A, PSMC3, SF3B6, RPL8, SF3A3, YBX1, SNRPG, PLK1, PSMB2, RANGAP1, RPS28, RPS18, IK, NPIPA5, PSMB6, RPL13, TBC1D3F, NUP160, SNRPD1, EIF1AX,
BCL2L2-PABPN1, PSMC2, RPS4X, NUS1, CKAP5, DHDDS, RPL3, RPL5, EIF4A3, CDC20, PCNA, PUF60, RPS20, DYNLRB1, PRPF31, CDK1, DYNC1I2, RPL27A, SNAP23, RPL26, LCE1E, RRM1, RPS19, SKAP2, SF1,
H2BC9, PSMA5, IGBP1, CDT1, SRSF3, SRP54, EIF3F, SNRPA1, CDC7, GINS1, RASA4, RPS12, PSMC4, RPL12, RPS8, GSPT1, FAM86B1, VCP, MAT2A, PRAMEF6, PRPF19, RPL36, GTF2B, RSL24D1, ERVW-1,
CLP1, SNRNP200, RPL18A, PSMB1, VPS25, POLR2F, RPS5, PRPF38A, PHF5A, RHOQ, HNRNPK, UFD1, LTV1, RPA1, RPS3, PTPN11, KRAS, CNOT3, COPB2, CHMP2A, YPEL5, RBM39, NUTF2, PCBP2, RPL32,
SSX4, KRTAP5-10, RPL36A, TOMM7, SNRPD2, ZCCHC9, SUPT16H, PSMC6, PSMA1, GNL2, POLR2B, SART1, VPS28, RPLP1, BUD31, CIAO3, PSMD12, GTPBP4, ARCN1, PSMD14, AKIRIN2, PRELID1, RPL17, RRM2, MCM3AP,
RBM22, VCY, NAPA, POLR2C, CTNNB1, PRPF8, KLF5, THOC5, RPL6, HMGN5, ELOC, USP39, POLA2, ABCE1, HSPA9, POLR3A, PPP1R12A, SF3A1, RPL23, COPA, RPS15, GGTLC2, RPS14, NEDD8, LSM3,
LDHA, NRDE2, RAP1B, NEDD1, DARS1, 729574, PSMB3, ERH, MTBP, PSMB4, PSMA2, SUPT5H, H2BC3, PPP1CB, TUBB, LCE2A, SLU7, MUC20, CDC45, CWC22, LCE1A, OGT, DDB1, TSR2, RPS11,
DDX39B, SKP1, ALG1L1P, SEM1, KRTAP9-4, RBBP6, EIF3I, ELOB, PSMD1, FBXO5, SF3A2, RPL24, SRP19, RPL30, RPS21, RPL28, H2BC7, COPS8, EIF2S3, SNW1, WDR1, BCL2L1, NUDT21, COPB1, RPS16,
GBF1, RPL11, HMGCR, PSMD2, PSMD6, ARF4, KCMF1, CRNKL1, RPS27A, H2AC14, H2BC11, GCNT3, CCDC86, KRTAP4-2, EIF3E, TERF1, RPF2, RPS9, SARS1, IFITM3, KAT8, UGT1A8, CCNA2, DYNC1H1, NARS1,
PPIL2, PSMB5, DHX16, H2BC4, UBE2N, NKAP, RBMX, SPC24, TFIP11, EFTUD2, EIF3G, PGAM4, RPSA, C1D, H3C13, RBM17, EIF3B, SLC9B1, YJU2, RPL18, RBM25, NUP62, SEH1L, PSMD3, SEC61A1,
KRTAP4-11, NUP214, EIF2B4, RBMXL1, UBAP1, RPS23, AQR, DDX18, XPO1, ANAPC1, RNPS1, SPC25, RPS6, PSMC1, PRELID3B, TLK2, VDAC1, GPKOW, PRAMEF5, MED28, NIFK, CPSF3, CENPW, NDE1, LSM7,
CHAF1B, RPL19, CDC5L, RPS2, RPL14, GRB2, RPS7, UBE2S, DDX56, TPX2, CCT4, SENP6, RAC1, SON, KRTAP5-6, DEXI, COPS5, BAK1, PSMD7, GSTA5, SPDL1, IGLON5, KIF11, UBA1, MDN1,
GINS2, ANKLE2, U2AF1, SDAD1, ECD, EXOSC9, SIN3A, LCE1F, PNISR, CST4, PSMA7, EIF2B3, EIF3CL, UBE2I, CXCL11, RPL7, RPL7L1, AAMP, EIF3A, SMIM19, TARS1, ATP6V0C, RPL10A, SHOC2, NOP58,
MCTS1, DHFR, ATP6V0D1, EEF1A1, ZNF285, UPF1, LSM4, POLR1F, CCND1, SNRNP35, NSA2, TUBB8, ZNF69, RPS15A, NUP133, DHX8, CCT8, PPIA, RNF113A, YRDC, PSMD4, VARS1, GOLGA6A, PPP1R10, NAA38,
NDC80, TICRR, UBB, PRPF38B, PPIL4, SMARCE1, ACTR3C, RUVBL2, NUP88, SNRNP70, CTDP1, AURKB, EIF2B2, SNRPB, RRN3, SMG1, RPL13A, EIF5B, AHCTF1, RRS1, NCAPG, VCX2, COPZ1, MFAP1, KRTAP5-11,
PRAMEF1
